Gene set: DOLK
Species: Homo sapiens
Database: Harmonizome dataset CM4AI KOLF21J CRISPRi Gene Perturbation Atlas
Description: dolichol kinase. The protein encoded by this gene catalyzes the CTP-mediated phosphorylation of dolichol, and is involved in the synthesis of Dol-P-Man, which is an essential glycosyl carrier lipid for C- and O-mannosylation, N- and O-linked glycosylation of proteins, and for the biosynthesis of glycosyl phosphatidylinositol anchors in endoplasmic reticulum. Mutations in this gene are associated with dolichol kinase deficiency.[provided by RefSeq, Apr 2010] (NCBI Entrez Gene Database, 22845)
Set type: gene perturbation
Association: gene-gene perturbation associations by differential expression of gene A following perturbation of gene B
Measurement: gene expression by RNA-seq

Increased expression (254):
USH1G, UGT1A1, SLC35G5, RIMBP2, IL5RA, SGPP2, MUC5B, UCP1, KCNJ1, APOA2, EPHX4, FETUB, CRB1, MAGEA4, AKR1C2, PDILT, LOX, TSSK6, SLC6A19, MAPRE2, AKR7L, VWA5B2, CTRL, ZNF207, SDR9C7,
CX3CL1, TYRP1, OLFM4, REN, MUC22, SESTD1, MMP20, TMC2, RXRG, PNLDC1, CYP4A22, LOC102724877, KRTAP5-7, MIF4GD, RAMP3, XPNPEP3, SPINK13, ABI3BP, TRIM77, CXCL6, ADAMTSL2, GADL1, TNFRSF4, C2orf80, RGPD4,
RLN3, F2, CCDC38, S100A1, ENC1, COXFA4L2, CCDC9B, VSIR, TRIR, ZNF726, MCHR2, AVPR1A, GPX7, MGAT4D, TMPRSS3, PROX2, ADRB3, CFAP65, TTLL13, TEPSIN, SPMIP10, PRRT1B, H4C12, LHFPL7, IQCN,
UBE2L5, PPP4R3C, H4C13, PPP1R2C, GARIN1A, GPRASP3, BDKRB1, HTR3E, HTR3D, SH3TC2, OR2AT4, MSX2, GAST, RAB11FIP2, AMBN, ISOC2, TNFRSF19, CCDC13, OASL, FPR3, APOBEC4, S100B, CACNG2, ABCA9, GATA4,
PRG4, ROPN1, PXDC1, RBPMS, FGFBP2, ARHGAP15, SPAG4, LIN28B, OR10K1, RAET1E, FAM161B, FBXO39, KLF1, ZSCAN16, SLC32A1, SLC6A17, PLET1, MAB21L1, RANBP3L, TTC9B, DRD3, RPS26, ANKFN1, TADA2A, RETNLB,
S100A14, APOH, CCDC158, KCNK9, DNAJB13, MRLN, TCEA3, ZNF703, OR56A4, WFDC6, CLDN34, CST1, RASGRP3, VWA7, NAT2, ELP3, LAMB3, STRC, VMO1, GALNTL5, OR52N4, EIF4E1B, PHACTR4, SEZ6L, SIDT1,
OR13G1, CDH23, DAW1, COL17A1, P2RX4, ANKRD20A1, KLK13, CATIP, DCDC2B, HLA-DOB, ITGA11, RIPPLY2, CPA1, DLX1, CHST5, TBPL2, FGF18, ANGPTL5, SP100, BANF2, GPRC5D, ALDH3A1, MSANTD1, AGBL4, LST1,
CLCNKA, LHB, CIB3, PPY, TNRC18, CD86, ZNF534, MLC1, TMEM88, CARD6, SMCO1, HRG, DHRS9, ZMYND10, HSPB9, IL12B, FXYD2, ISLR2, CREM, ERMN, ALOX15B, C5orf46, TBC1D28, NFKBIA, PDIK1L,
CLEC2L, FBXO6, DNAI2, KRAS, SOCS1, LBR, WDR36, ANKRD39, CLIC1, AGL, BARD1, STXBP5L, HIVEP1, LMNA, FBLN1, PPP6R1, NT5DC3, RFX5, PAFAH1B2, LYPLA1, TMCO1, RAD21, TPRN, AP5B1, DGKK,
DNAJA1, SYN2, PLA2G6, NPC2, SLC25A38, EPS8L2, IRF6, CXCL5, C6orf89, SLC8B1, MICAL3, PSMD7, TMX1, HYI, TIA1, PTP4A3, DNAH3, BTBD7, KANK3, CHGA, ESPN, OSER1, ANKRD42, CNOT9, CDC37,
SFR1, HTRA2, MPZL3, RAD23B

Decreased expression (158):
DHRS7, CHAC1, GAA, EBF3, SH3BGR, NDST3, TGFB3, CMC1, TRAPPC11, GPR18, SLC26A8, NFE2L1, MTAP, SHOX, ZBBX, NLRP2, RPH3A, FBXL16, TSHZ2, ATG16L2, DISP2, EPN3, HIPK4, SLITRK4, DPPA5,
SLC33A1, ZNF582, PIGO, ASTN2, ETV7, RPS6KC1, FAHD2B, RGS6, RERG, SERPINB9, PSPN, SLC2A4, PYDC1, CCDC93, KIF1C-AS1, CBX5, GPS1, P2RX5, RBAK, ZNF354A, SLC25A18, AHRR, IKZF3, CCDC83, PPP4R3B,
TENT5D, DNAAF8, GAD1, IL32, BLOC1S3, ATG16L1, RAI2, P2RY8, TBX22, CD300LG, CIMAP2, GFAP, TNC, HAUS7, USP50, MOGAT3, HAPLN2, CD5, ZNF835, CCNJ, CELA2B, FCN3, LYL1, BTN2A2, KLHL1,
EVI2A, THTPA, CRTAC1, SLC52A1, SH2D4B, RBM24, HS6ST2, FAM151A, TMEM45B, DAND5, GDAP1L1, CLNK, AOC1, GPR179, ACADL, CSAD, ZNF525, DDX19A, PTPRT, UNK, GYS1, PIAS2, NTMT2, PDLIM3, PRRG1,
CUEDC1, MRPL32, ZC3H11A, SLC35F4, TSHR, STAB2, ZNG1A, CAP1, ADAM19, MED22, CNRIP1, NME8, NFXL1, RPS6KA3, DVL2, TXNDC11, MAP7D2, SNX1, GNAS, GTF2H2C, LDB2, ARHGAP12, MYO6, ZSWIM5, ADAM32,
CHML, ZNF184, DIS3L2, NMD3, CAVIN1, NSG1, IPO13, STK35, IRAK2, STKLD1, SPATA2L, MYO18B, AARS1, STRADB, ACTR10, PRKD3, ISCU, CHSY3, DENND1C, RAB15, LIMS2, FSTL3, SLC44A4, CEND1, MTX3,
ZNF750, ABI3, TAF1, PARP9, TPTE2, ZNF365, THSD1, ARMC10
